Organism: Homo sapiens
Source: Enrichr library RummaGEO DrugPerturbations 2025
Set type: genes differentially expressed after treatment with a drug or compound
Resource: https://rummageo.com/

Up-regulated or higher (1158):
PECR, MTHFD2L, RETSAT, CXCL3, SELENOF, EIF5, F3, MSX2, TRA2B, COXFA4, CCDC160, PLEKHG1, RPL21, HEATR5A, NRIP1, LTF, MMP1, PEX11A, SELENOS, AMACR, SLC14A1, SMOX, PRPF38B, HMOX2, MDH2,
CA13, LAMA5, NHERF2, GATAD2A, RDH13, LIPG, COL27A1, POPDC3, GALM, DLG1, SALL3, MRPL15, RHOQ, KRT81, SOX21, LIMCH1, NPAS3, CSNK1G1, EMX2, SHMT2, TMED10, LAYN, TMEM167A, MTCH2, PNRC1,
SH3BP5, GALNTL6, ANO7, WSCD1, PPP1R21, CCNDBP1, CSAG3, MESD, TDO2, FBXW10, UST, CDC50A, HOMER1, NCAM1, IGFBP2, SLC41A2, CTNND2, SOX4, HOXA1, LURAP1L, TBC1D30, ITPK1, HDDC3, EMC10, JPT1,
CDKN1C, ZNF480, DDX3Y, SH3BGRL, PCDH17, PGRMC1, ANXA2, PPP4R3A, MED12, IL6ST, HKDC1, NAT10, GLCCI1, TMED7, TNIK, SULF2, SLC16A1, ZNF516, PTPRB, APOOL, ST3GAL1, KLHL24, HSPA9, SLC38A1, MARCHF1,
FIP1L1, CCDC181, PAPPA2, IL17RD, DEPTOR, RPL5, SAMD4B, TNFSF10, CEND1, ATRX, H2AJ, SFMBT2, USP42, GRK3, SPOCK1, CARM1, PABPN1, BLOC1S6, ECM2, SHC4, CNPY2, NBAS, CLIP4, CNTN1, NDRG4,
DTWD2, GASK1B, IAH1, KLF13, LDB2, OXR1, GNG7, NUS1, AIF1L, MSI2, KRCC1, GPN1, SERP1, IL3RA, SFRP4, RHOJ, STRA6, FERMT1, CCPG1, BST2, PDHX, PPP4R3B, FRAS1, PDIA4, CSAG1,
DDOST, DIO2, RSPH10B2, ZCCHC7, TP53RK, LINGO2, EXT2, P4HA2, TRPS1, SEPHS2, HMGN5, FOXG1, RDH11, PCDH20, LRATD1, APBA2, URI1, SFTPA2, USP8, CRTAP, SERF2, NEDD4, CPT1A, TMX1, KDM6B,
CSAG2, PHLDB3, ZMAT3, ZDHHC4, ATP1B3, DNAJC12, ENOX2, TENM2, DCLK1, SHROOM4, GALK2, SEMA3B, KRT8, MMP13, FLRT2, DTNA, RPLP1, LGALS3, SLC35F2, MAGT1, EIF3H, HDAC9, MAP3K4, STON2, EPHA3,
PUS7L, RORB, ZNF419, TMEM45A, SESN3, PDIA6, CD24, EFR3A, FBXO32, ARL4A, UQCRB, FOXC1, ADAMTSL1, KRT80, SEMA3C, REEP5, UTY, TKT, AK3, PEX16, ZNF365, DNAJC15, NRCAM, NHSL1, UFL1,
NCBP2, SCD, UBE2D3, FER1L6, ING5, SLC7A1, PRKAB2, MYC, TMSB4X, OSTC, NGRN, BRWD3, ANKS1B, STK32A, PPIB, ZFP36L1, PMEPA1, SPRY1, PPARGC1A, SLC35E4, GCLC, ANKEF1, HOXD9, HEPH, DPPA4,
LRRC8B, SREBF1, WDR43, PYDC1, MPC1, EGLN3, FBXO30, SLFN11, CD37, MIOS, NUP160, ETS2, DHRS3, GFRA1, OSBPL10, PIK3CA, INPP4B, SAMD9, HDAC4, LTBP1, GFAP, FZD9, GDAP1, PGM2L1, ABCA10,
TMCO1, PLD4, RYR2, GATA3, HIVEP3, CALM1, CHN1, HOXA10, HS3ST3B1, TTC14, PROM1, SEMA4D, RCAN3, IRS1, ABLIM1, MAP9, NPM1, TNFRSF19, JAM3, VEPH1, POC5, PGGT1B, SSR1, ATL1, UNC5C,
PPARGC1B, CNIH1, CDK14, EIF4G1, BCLAF3, KDELR2, ERAP2, PAQR3, AGPAT5, RGS16, GPC6, TXNDC15, PPP1R2, RPP40, CDRT4, TNFRSF10A, TXNDC17, YIPF6, KCNG1, OSBPL5, MOCOS, GLIS3, IREB2, PDGFC, RCN1,
NT5C3A, HOXD3, HS6ST2, VCP, TAF7, ERLEC1, C1GALT1, ATP7A, ALG2, ATF3, TNNC1, TCIM, TLE3, HARBI1, SMARCAD1, NIM1K, POLR1F, RMND5A, ELOVL6, OGT, F11R, TNRC18, BMP6, SFT2D1, NUDT4B,
SLC6A8, SHTN1, FGF18, TBL2, RNASEL, PAPOLA, PGM3, LONRF1, AGPAT4, DLGAP1, NDUFAB1, RPL13A, NOVA2, TBX15, ANK2, DHRS7, NDUFAF2, EZR, GFPT1, HOXC6, JMY, SKAP2, TET2, MOV10L1, FKBP9,
CD99, AP1AR, ZNF639, FGF5, MARK3, TTLL7, CHRNB1, TMEM154, GTF2F2, ARL4C, LRRC75A, MAGEA11, RCAN1, GFOD1, ISG20, NXPE3, N4BP2L2, ITGA6, MIMS2, MRPL33, CCDC73, PDCD10, SLC30A3, TRIM23, MXD1,
SLC10A7, TFRC, AMOT, LRRC8D, RPS23, CPA6, TTC19, ARHGEF3, RNF139, GSAP, EPDR1, EFNB3, GPM6B, G3BP1, POU3F2, CCDC33, RNASET2, PEX6, EDEM1, HR, PPP2R5C, ZFY, MPP3, ZNF655, JOSD2,
EGF, CSTA, TRIM38, JPH1, TLCD3A, FAM177A1, DYNC1I1, MOXD1, GBE1, METAP2, TMEM200B, IL1RAP, TMEM33, MAGEF1, ZNF226, TOX3, CARD16, WNT5A, SPECC1, SCARB2, SECISBP2L, IL7R, NIPAL3, PLXNA4, LTBP3,
ATG4B, DECR1, TPT1, CHRNA9, COX19, TM2D3, FOXO3B, SHROOM3, ITGB4, FCHSD1, SOCS2, FGF13, DYNLT2B, CELF2, IL10RB, CSNK1A1, CCDC88C, MRGBP, LRP8, ZKSCAN2, PTN, LAPTM4B, DUSP16, TMEM169, LZTS1,
LRIG3, SOX11, PPP1R14C, ALKBH5, ARHGAP5, HEY1, TTC39B, PDE1C, COPS8, AP1S2, THG1L, ERC2, PANK3, ARSG, KCNK1, ZFP28, UNC5B, SRPRB, FOXN3, TJP1, METTL15, CFAP263, JADE1, DHRSX, LRP1B,
PCYT1A, MAGEA6, LARP1B, ACSL3, ATP6V1C2, VWDE, ACP6, ZNF585A, COA8, MCAM, RCAN2, TUBA1A, ZNF853, CAPRIN1, HDLBP, DGKG, ABCC5, C14orf132, DHX36, CD44, GORASP2, NDUFA10, CCZ1B, SLU7, FAM53B,
CDH19, AHCYL1, CALHM5, NEFL, GNPNAT1, NEDD9, ZNF608, IL2RB, FANCF, CDC42EP3, SNX22, ADGRL3, ONECUT2, BRSK2, SLITRK6, CBARP, ARL6IP5, CHST1, BCHE, TOP1MT, KLHL3, MSRB2, TRIM2, VCAN, GTF2B,
AMMECR1L, EYA1, SLC29A4, HDX, FGF23, MAT2B, CXADR, MYCL, TNFRSF9, SDK1, TCF7L2, DPYSL3, STK33, ARHGAP9, GID8, FASN, TLN2, JUND, SLC39A8, EIF1AY, CHRM3, EIF3E, LOXL4, SIPA1L1, TATDN1,
BAMBI, CTSB, NBDY, RNASE1, IL18, SEC62, GABRA3, NSA2, LCTL, EIF3B, PHF21A, NIPSNAP2, GOPC, SLC35F1, SLC6A6, FAM8A1, ADD2, LDLRAD3, ATF5, GOLIM4, HMGB1, VSIG2, CDH15, KCNN4, COL14A1,
SSR3, TENM1, MPZ, FKBP14, HOXC9, RPL7, NFKBIB, UFM1, PRKAR2B, LEPROTL1, CDH11, IL20RB, ZNF703, COL11A1, KCTD4, ADARB1, OPLAH, ZSCAN29, SLC12A2, OTOGL, FSD2, ZNF385D, PRKAR2A, CDK2AP1, SLCO1B3,
MCOLN2, TNPO3, MYEF2, XXYLT1, EDEM3, SERINC5, GRIK4, PUS1, IRX1, NFE2L1, RIPOR2, BZW2, NAMPT, RBAK-RBAKDN, SRP72, RPL4, AGAP1, EHD4, HORMAD1, MAFF, SLC2A1, DACH1, EXD2, GPC4, UBE2J1,
AFF2, MEF2C, C19orf12, PTPRK, TUBB2A, SLCO3A1, IGFBP5, CELF1, MUC15, CNKSR3, TTC17, SMIM15, SYT12, SLCO5A1, KRABD5, PTPRD, PYGL, RGMA, KAZN, FMC1-LUC7L2, SQLE, CACNA2D1, LMBR1, PPP2R5E, MAN1A2,
MTERF4, GSE1, FBXO45, RNF145, SYBU, POLR3G, DAAM1, LMBRD1, CKB, CCDC112, PITX1, GPAT3, IL27RA, MMP2, BTBD7, ERRFI1, MLLT11, GALNT6, JARID2, GXYLT2, SCAMP1, CASP8, A1BG, TMCC3, FIBIN,
SNX24, DEPP1, PLAAT1, SOBP, LGALS3BP, FNBP4, PDZRN3, RPL18A, CNN3, PROSER1, GSTM4, FZD6, SCN9A, MAGEA12, SNX18, RAB10, PIPOX, TAF9B, ZFP82, SCARB1, FAM3C, GFPT2, TFB1M, PRDM16, UBL3,
SEMA3A, RPS19, AKR1C1, TLE1, SH3GL3, MAN2A1, GLI1, PHKA1, IDS, GRID2, PLAT, SRSF8, EIF2B1, KICS2, HES7, TNFRSF10B, FABP7, ACTN4, MSMO1, IL13RA2, CAMLG, S100Z, RIPK2, PCDHA4, CXCL14,
RPL37A, BCL11A, TMPRSS15, EIF2AK1, TSPAN9, TMEM200C, SOX5, IQCJ-SCHIP1, SLC33A1, NDUFB9, DPYD, RNF7, TMED9, HNMT, POTEF, KCNMB4, MAML3, SOCS4, USP9Y, SEC11A, PLAGL1, RASSF2, ACAP2, PDIA3, XK,
HOXA5, IL21R, ATG7, RPS20, RPL28, IRX3, IPCEF1, HOXB3, ZSCAN5A, PLPP6, WIPI1, ABCA13, TAX1BP1, HRK, TMEM87B, HSPA1B, NDRG1, L3MBTL3, MDK, ADAM23, RPS4Y1, NFATC1, PTPRN2, UTP23, MAPT,
BACE2, MEGF8, PRSS12, GRB10, AHNAK2, COPS2, VSIG10L2, OSBPL3, LANCL3, STK38L, RGPD5, PDE4B, AGAP2, RYR3, YES1, ANTXR1, HOXC8, DRC9, TMEM106B, SKIDA1, CALB1, RAP2B, DHX33, RAB1A, TMED5,
PCDH10, KDM4A, EEIG1, CMTM3, EIF2B5, MMP14, NBEA, MAP1B, YWHAG, UXS1, FIBCD1, PREB, NUDCD2, VCF1, C6orf141, PRICKLE1, WIPI2, MFSD2A, AKNA, PPFIA2, MANBA, APP, ARHGEF4, FBXO16, ZNF561,
KIF26B, STOX2, RBBP6, ZNF320, SOX9, AKR1C2, RUNX1T1, PDGFD, MTAP, TUBB2B, FBXW10B, AIFM2, TSTD1, FRMD3, S100B, EID1, ITPR1, MCC, ZNF697, NR2F1, GCNT2, SLC31A1, PBX1, CORIN, GEMIN7,
S100A10, GPR173, UAP1, KTN1, SYT1, UBE2F, MICALL2, TET1, HOXB9, SOX2, SORBS1, HOXB7, HOXD10, CD274, PALS2, NES, MAPK6, SERPINA5, ATP5MJ, HOXB4, SNAPC1, POU3F4, SORBS2, ZNF503, ENY2,
KDM5D, ABCC1, FOXO1, PDHA1, HSPH1, PLPBP, BRWD1, SLFN5, ANO10, LDLR, UPP1, LPIN1, DNASE2, FDFT1, LRRC4, CYFIP2, B3GNT5, MAP2K6, ATP2B1, PDIA5, PXMP2, RPS6, LRRFIP1, HMGCR, CREB5,
SEL1L, CHLSN, ODF2L, TMEM135, ADAM19, CFH, PAFAH1B1, ADGRG1, BLVRA, B4GALT5, CDH4, PSME4, PHEX, PCDH15, CKAP4, MYADM, DNAJC19, DACT1, SLIT2, N4BP2, HAPSTR1, AUTS2, COLGALT2, RTCA, QKI,
NTM, HOXD11, PHF21B, NEBL, CAVIN2, CNKSR2, TIMM9, FNDC3A, IFFO2, ZDHHC21, ADAMTS4, PSME1, PPP2R2B, CLEC1B, NF2, FAM162A, DOK6, GPR158, ZMYM2, RPS27A, ERICH2, ITGA4, NRDE2, ALPK1, GNPDA1,
IL31RA, NACAD, GUCY1A2, MAST4, PDGFRA, SRP19, TRIM36, TMTC2, NFE2L3, FNDC3B, EFEMP1, PLEKHB1, PHF14, INSIG1, STK17A, IFTAP, HOXC10, TRIB1, HS3ST3A1, HOMER2, CPNE3, PDLIM4, ADGRL1, MTDH, NDUFA3,
ARHGAP26, ARFGEF3, TMEM184A, RNF216, LAMP2, OCIAD2, FLRT3, UGT8, THRB, FAM227B, GOLGA8B, REPS1, TRIM9, TRIM26, RNF44, PCDH1, PRDX1, CBX3, GIGYF2, SOSTDC1, SELENOI, TMEM87A, WARS1, PRKAR1A, MCF2L,
STING1, YWHAZ, TFCP2, COX7B, PEG10, EXTL3, COX7C, LAMA4, BBS5, LMAN2, RPL35A, USP21, GARS1, CYCS, SPRYD7, TCN2, GPM6A, MED12L, SLC38A3, ZNF12, GPBP1L1, UBE2G2, RGS14, PLD3, TVP23C-CDRT4,
BTC, YBX1, BNIP3, TMTC1, HOXA3, SLC22A23, ZNF316, LYSMD3, TRAF6, CXXC1, POLR1D, ATP1A4, RPL38, SRPX, FAM174A, ANK3, ZNF804A, OAF, SLC1A3, ARRDC4, ADGRV1, MAX, ATP6AP2, ABCC3, KIAA1217,
TYW2, DNAJB9, ZNF772, P2RX7, HYPK, TNNT1, TAF2, GSTM3, TMEM102, KMO, TPCN2, CADM4, PTPRH, SCG2, NLGN4X, WDR41, LEF1, ZBTB20, MIDEAS, SAMD5, LRRC49, COX6B2, OSGIN2, HOXC4, CLINT1,
PAIP2, NRG1, SLC30A7, SORD, IBTK, PLAUR, BPNT2, MLXIP, DYRK3, TNFAIP2, NAA30, ITM2B, AKAP9, AVL9, ZNF181, P4HA1, SLC19A1, SERPINE2, EPHA4, SEC24D, LNPEP, TRIM45, SLC16A4, PRSS35, MAGEA3,
GBP5, RPAIN, ZNF146, EOLA1, RALA, LYN, TENT5A, ASB1, COL17A1, CADPS, STC1, ELAVL2, RPL36AL, CADM1, TPD52, CRK, PGK1, SAMD9L, NR2E1, SMAGP, CHST2, PRSS23, MRPL35, GLIPR2, HOXD8,
ENDOD1, EIF3J, JAKMIP2, HSD17B12, CFHR4, STK25, SNX27, DERL1

Down-regulated or lower (1669):
MBNL1, TDRD12, TRHDE, CCBE1, ATOH8, MAP3K3, RALB, GALNT3, FOXRED2, TPM2, CLTCL1, SP100, BLOC1S1, AKAP5, LHX4, FUOM, SRPX2, CELSR3, MMS22L, MYL9, ABHD12, SGO1, GLIS1, CEP295, RHBDL3,
PTPN18, LRRFIP2, DGKI, NPRL3, FANCL, SLC20A1, TMEM237, OGFOD1, TPM1, KIF3B, HTATIP2, ZIC1, MYOCD, ANKRD10, PSMB9, PGM5, EIF2S2, UQCC5, GINS2, AP3M1, RIMS2, ICAM1, LITAF, NRP1, DPCD,
PGAP1, PHF11, CPNE7, BMP4, NUDT16, DNAJC5, WDFY2, TACC3, HELLS, RBP7, SESTD1, CCDC152, IQCC, FAM181B, ZIC4, LRRC20, RTKN2, TRIOBP, TMEM17, PPM1H, FRMD4A, CTNNAL1, PAQR4, TBCE, STMN1,
CLSTN3, H1-10, MTCH1, MPP7, NPEPPS, GRIPAP1, CHEK1, HPS1, TENT5B, KLHL36, SGO2, SLC9A7, CDT1, SRP14, SEMA7A, RBFOX2, SPC24, PTPN14, COL4A1, HMGB2, NEURL2, TEX30, RUNX3, TMEM14B, ARPC5L,
IER5, FANCI, BEST1, FHIP2A, WDHD1, CA12, SMIM44, RABL6, MAPRE2, RPP25, MN1, NCAPD2, VSIG10L, PLPP4, NKX3-1, CD82, KLHL23, POLH, GAREM1, TTR, CSTF2T, GTF3C4, HERC5, POC1A, PLXNA1,
STC2, DNAAF11, KRABD3, KIFBP, APLN, SPAG16, TRPC4, PROB1, UTP18, CDK15, RCCD1, ARHGEF19, SLC40A1, TM4SF20, PRIM1, NCAPG, CGAS, CKAP2, EPS8L2, CCNB1, NCOA7, ACTRT3, H2AC11, ZNF33A, CDKN2C,
PGAP4, ZWINT, DDTL, STOX1, C21orf58, BCOR, STK17B, ASRGL1, RPS26, SNRNP25, ADAMTS6, TMEM8B, OLFM2, ZNF747, WDR90, GRK5, DSC3, DSPP, PRKDC, DONSON, MAGED4, PRRC2B, COL5A2, NDC80, WDR1,
CENPW, IGF2BP1, UCK1, SWAP70, EGFR, BEX3, PRDM8, BUB3, USP11, MKI67, PCDHB16, C9orf40, RAB11FIP1, PLAG1, ZBED11, SLC1A4, EXPH5, ACTG2, NUP85, TTLL1, ZGRF1, AK1, TPGS2, PDRG1, SLC19A1,
MRPS10, MAP3K20, FLII, CNTN6, CFAP92, CCNL2, GOLGA8B, SLITRK5, MCM5, ZYG11A, LDHA, DCAF16, HEG1, NMT2, RDX, PNMA2, PRAF2, CHAF1A, RRM2, PA2G4, MSL3, KCTD20, DAB2, FKBP5, ZNF215,
USP44, NQO1, BEX2, GAS1, MOK, ADAMTS18, WWC3, SPC25, NEMP1, GNAL, POLD3, POLR2L, NPTX1, WAPL, CKAP2L, C11orf58, DIAPH3, ULBP1, POLE, ZNF33B, RPP30, GK5, CYB5A, EPS8, AFAP1,
DOCK3, GREM1, FLVCR2, ECI2, FBLN1, P3H2, CCNE1, JMJD1C, CROT, CCDC148, FBXO5, LCOR, SVEP1, ZNF354C, MID2, PRDM5, TUBGCP5, KNTC1, MT1E, ARAP2, SET, USP5, TES, TMEM25, NPEPL1,
RPS6KA2, CDK19, DST, TMEM121, IKZF2, ATP8B1, RAD51D, NRXN3, RMI1, MDC1, ZNF618, MTCL2, NARS1, CENPU, ACO1, C14orf39, ATP6V0D1, ARHGAP35, FNDC10, RNASEH2A, LRIG1, HLTF, DPP9, CLSPN, SNU13,
LMCD1, SLC7A6OS, DHDDS, MYO10, CISD3, IRF7, BRD3, FAM111B, NKX2-6, ARGLU1, HSDL2, CIMAP1B, ANKRD18B, NAV1, WBP11, VASN, ENKD1, ENOSF1, ITM2C, SYT15B, NOL12, CNTLN, RRP15, CERS6, PKIG,
ADD3, RIOX1, IPO9, TBC1D15, RGPD6, KCNS1, DRAP1, H2AZ2, FOXC2, GOLGA6L22, TOPBP1, GUCD1, GYPC, ACBD7, SCARA3, UGGT2, TGFB2, CHKA, CREBZF, NKPD1, LDLRAD2, ANKRD62, CYB5R3, TPD52L1, RXFP1,
TRIM58, STK24, TEX10, HAND2, FBXL7, NBPF14, NFATC2IP, LOC102724560, RHBDD1, NUSAP1, RPS6KA6, SPICE1, HMGN2, STK32B, RTL10, TAPBPL, GNA11, NOVA1, PACS1, BLM, COL4A2, TPCN1, NETO2, SMAD2, SZT2,
RTF2, PHF3, HNRNPUL2, SRGAP2C, ALG10B, MGA, GLUL, IGFBP4, VPS13A, CLN5, RELL1, RNF20, SUN2, UBXN11, TPI1, GAS6, FOXP1, SLC8A1, GOLGA8A, DPF2, SETBP1, SPOCD1, KBTBD11, POLR1A, ITGB3BP,
KIF4A, PCBD1, THOP1, ST13, TERT, SLC25A27, KLHL5, OXCT1, COL3A1, HHEX, HERC2, RNF157, CABLES1, ERCC2, CUTA, TK1, DLGAP5, JAK2, SLC16A14, PTGFRN, SPECC1L, FBXW2, MAGED1, TWIST1, NOTCH3,
BMF, ASPM, SNAP29, SYAP1, RRAD, ABCG2, CYP1A1, SEC14L3, HLA-A, RBM26, PLEKHJ1, RSL24D1, BCL7A, CSTF2, NOTCH2NLB, USP1, KDM6A, HERC4, GKAP1, ENO2, THOC5, SFMBT1, CENPV, MEOX2, ANKRD18A,
TMEM255B, NCAPH, CEP55, TCEAL9, LMO7, PLP2, MGLL, PAX6, SAYSD1, RPL17-C18orf32, CALHM6, VPS4A, CDIP1, RAD18, TRAIP, RBM10, OTUD6A, PLSCR4, HIF1AN, RNASEH2B, MIS18A, APOL6, GGA2, MCM6, ADORA2A,
MAVS, B3GALNT1, TFPI, BASP1, C16orf89, FTH1, SKA2, AGMAT, SUGT1, TMSB15B, HYI, HCCS, KDSR, CTSF, KHSRP, TMEM220, KIAA1586, SLC16A7, VRK1, EIF3A, WWC1, MYCBP2, MAPK1, AOX1, ANP32B,
ATXN10, CNOT1, FABP5, TP53RK, INPP5F, MTARC2, BUB1, PPP3CB, PDK2, EMG1, SERINC2, NAP1L4, DDR2, GMNN, YAP1, PANK2, DDX59, NUP155, KIAA1614, DOK1, MRPS16, PARD3B, FOXL1, RIMKLB, SFXN2,
IRX5, GATD1, CASP2, ARL10, TMEM245, BOLA1, IARS1, MRPL14, ASXL1, PHGDH, CENPL, PACSIN2, KMT2A, L3MBTL2, KIF11, NALCN, USP37, NEK2, LAMP1, ADAMTS2, RARS2, EIF3L, SEZ6L2, DNAJB12, TK2,
NTMT1, NFATC3, TMEM156, MEGF6, METTL21A, NHLRC2, TACR2, RECQL, TMEM106C, FBXL5, CDCP1, SNRPD2, TBX18, USP9X, KIF23, CUL4B, CFDP1, TEX15, AOPEP, TRIP12, MAP1LC3A, CDK5RAP2, HTR1B, DNAJC9, DHX9,
CCSAP, BMP2, SRSF3, SSB, CSE1L, PRRX1, AREG, CELF4, RAB19, CHTF18, GOLT1A, AGTPBP1, MED22, GATA6, MFN2, RNF144B, ANKRD52, GALNT2, MCAT, RALGPS2, HSD17B14, EIF3C, QTGAL, CFAP184, RBMX,
CENPH, VRK2, ARSA, TBC1D22A, CRY1, MAP3K7CL, RGS4, CCDC14, PPARG, SCARF2, HOPX, H2BC4, CDSN, ADNP, REEP3, FZD5, YWHAB, COL4A5, RAB27A, FMN2, MLLT1, SPAG5, TCEAL4, NAGK, LAMB1,
STAT5A, KCNJ8, SERPINB10, THAP7, BGN, ING1, CENPI, BARD1, CIMIP2A, MACF1, CENPF, OLFML1, SERHL2, TRPC6, CBX5, WDR45, RIMS1, TDRP, HSF2, BCL2L13, PXMP4, YWHAH, PGAP6, TXLNG, ZFP69,
SENP1, DYDC2, PTER, POLA2, ALDH5A1, OTULIN, RASEF, CXCL5, CLIP3, QNG1, P2RX6, VSIR, ATP11A, PRR14L, C18orf54, XRCC6, NXPH2, TCF7, FAM228B, THBS1, FBLN2, ARHGAP21, MYO6, TRIM56, CLDN11,
APEX2, PQBP1, ITFG2, TAF7L, HPDL, GRIN2A, PTPN3, LPAR1, PRKAA2, CDK16, EFEMP2, RAB42, FTSJ1, PLAC9, RAD50, INTS6, NXPH3, TIMELESS, SH3YL1, ZBTB38, CREB1, SBF1, TPM4, AFAP1L1, MASTL,
IPO8, ZCWPW1, BRCA1, TIPIN, PRDM11, LRRC34, PPP1R12B, IRX2, BANF1, ESCO2, WDR7, TAF5, CCDC15, C1RL, SLC7A14, TCF19, MND1, HSPA1A, CDC5L, NUDC, TJP2, APOLD1, SLK, BCL6, GPAM,
ZFAND4, GTSE1, MRE11, SNTB2, DGCR8, ADAMTS1, CMC2, RRM1, IL6, PAPSS2, PDGFRB, C19orf25, FNBP1, CENPB, FOXD1, SMC1A, NANOS1, INA, EHD2, GSTT4, DIS3, HNRNPA3, DAPK1, CENPT, ZNF331,
PI4K2A, UBAC2, EXOSC1, NID1, BRME1, NMUR1, ARSI, CAVIN3, KLHL4, C11orf87, CNNM1, AMDHD2, CAVIN1, PARVA, TMEFF2, PTGES2, CCND3, SLF2, NELFE, DGKA, DHFR, BOD1L1, RAD23A, ERN2, ARMC9,
NOL4, MSH2, UCHL3, ATE1, REXO5, ZNF717, SDHA, SLC44A2, DYNLRB1, CDCA5, TFDP2, ARL2, EPHA5, KIAA1755, MNMIP1, ZNF493, PAX3, GABPB2, SUZ12, CASP8AP2, TTC9, STAT6, ACP7, MCM4, ARL4D,
EPAS1, ZNF214, ANLN, GNL1, RIN3, NEDD4L, EME2, SMAD3, NPTX2, LOXL2, ODF2, TXN2, NPAT, ACSL6, IWS1, GRAMD1C, CCDC122, INHBA, VPS72, WDR13, PLCB4, H3-3B, BIRC5, POU4F1, NSUN5,
PLS3, EMP2, ZSCAN12, SPEF2, TIMM13, NPLOC4, VGLL3, OSBPL1A, LHX2, CNN1, MICAL3, OTUD5, RIN1, PHACTR2, XRCC2, SCN3A, ENG, LSM3, TFPI2, UGT1A10, ATRNL1, HTRA2, SP6, MICU1, CACNA1C,
CD300E, NFATC4, KIAA1671, ITPRIP, MARCHF6, PNPLA2, FAM111A, RAD51AP1, CPZ, ARMCX1, COX15, KIF2C, ZFHX4, PCDHGA5, CNKSR3, CPLANE1, PKMYT1, RIBC2, ANXA6, AMOTL1, KIAA2012, ULK2, ARHGEF33, PARVB, SUSD5,
AHRR, IL18BP, NALF1, LIMD2, NMRAL1, PCOLCE, GINS4, RAD21, PTAR1, PLCG1, NSD1, CASP1, NBR1, KLRB1, DDX19B, ING3, CYB5B, CDPF1, WASHC2A, RALY, NMNAT2, TUBGCP3, POLR2F, FERRY3, ZMIZ1,
YPEL1, ABLIM3, RFTN1, PNPLA4, TPP2, TLX2, NEK7, DNMT1, FOXL2, SLC66A2, PIBF1, RXRA, PDE3A, MAGED4B, NF1, TMT1B, NOM1, TNFRSF11A, URM1, GNB3, SHC1, GPT2, AEBP1, TUBB4B, ARMCX2,
ARPIN-AP3S2, ISM1, IDH2, PGP, RAB3B, HJURP, FGF1, NR0B1, TPX2, CDCA2, ANKRD44, PNPLA3, ATP5MG, TACC2, VPS36, SLCO1B1, XYLT1, ITGA11, CPE, ARL3, RELCH, PPARA, CLCN5, LRRC8C, HMX2,
IRAG2, NEFH, DUSP4, PIGX, DENND10, DNMT3A, APBB1, ERBB3, FANCA, JRK, FSTL1, KIF14, FAM107B, FGD4, SEPTIN10, DDX3X, HYLS1, RBL1, ENTPD1, ASF1B, MAP7D3, LMNB1, CDKL2, TSHZ3, ZNF469,
NETO1, PLK2, KPNB1, NASP, RBX1, LAMC1, ACSS3, DSTN, ERC1, QSOX1, TEAD1, SF3A2, CPNE8, HPS5, GEMIN8, FBN2, MYL6, TTF1, MLXIPL, NDUFA6, NFIB, SMC1B, ARHGEF17, SYT10, MLPH,
WWP1, PKP4, SLC16A12, NUMA1, EIF2B3, TBL1X, PDZD7, PPIC, ARHGAP23, RNF212, AXL, CDKN2A, DAAM2, ARHGEF18, TNFRSF10D, PDAP1, WASF2, DYRK1B, CSPG4, CNN2, C1QTNF5, CD55, CPEB2, ASPH, PSIP1,
C1R, SOAT2, TRERF1, TPRA1, LACC1, ADAMTS12, NHSL2, KRT32, TBC1D1, PRR11, HNRNPR, LIG4, XRCC3, ADRB2, CD200, OBI1, EHD3, RAB33A, PCNA, ARHGAP6, ADAMTS5, PAMR1, COL6A3, PTPRM, DOCK10,
CCDC77, MBD4, FAM171A1, ELOVL2, DNAJC17, DDX25, NDE1, JPT2, PXDN, KLHL35, DTX3, SLC2A13, NSFL1C, TGOLN2, FAF1, DYNLL2, PDGFB, AP5B1, MRPL17, PCLAF, DNAJC13, ANAPC7, PPP2R2D, MEF2B, DSN1,
UFD1, GPR180, POU2F2, SF3B3, PHLDA3, CITED2, SLC2A4RG, VPS35, NANP, TCTA, GFI1, TCEAL6, EXT1, MDFIC, RFC2, MOSPD2, FKBP15, CDC16, CDH6, LY6E, RELN, PIAS2, MCM7, ZNF785, MICALL1,
RNF32, EXOC3, UQCC2, NONO, RPS27L, CDK2, TRABD2A, ARHGEF7, DDX11, NINL, SLC6A15, POLK, EIF3CL, MYOF, PRXL2A, MORC4, RNF152, PSME3IP1, POGLUT3, ZNF519, ZDHHC6, CPAP, CENPO, C1D, MRTO4,
ZNF688, AFF3, CHRDL1, FLNC, WEE1, NTPCR, PDLIM5, BCR, ANKRD11, S100A9, SEMA5A, QPCT, CLMP, CSNK1E, ZNF518B, CUL4A, HHIP, UBE2V1, NAGA, DNA2, ORC6, CLCN7, SLC25A21, MMP24OS, ADM2,
SOD2, HBEGF, TAF11, IFI35, MPP4, OSER1, EBF2, C6orf132, NDUFAF6, CEP57, FAM107A, SYCE2, NABP1, MARVELD2, FBXO43, STAU1, DOCK2, SRGN, CBX6, SMARCA2, PTPN13, ATAD5, FUS, ARHGEF9, ARHGEF28,
SCAMP5, GDF6, TRABD, FANCB, MXRA8, GM2A, FGF14, TOP2A, RNF141, DGAT2, SLA2, TBCD, TMEM108, WASHC2C, SYCP2, FDX2, POLR2J, BICD2, PLEKHA5, ANKRD9, KIF22, ITGA1, SPINT2, EEPD1, CDH8,
DTL, CD59, CEP250, MOCS1, CISD1, IFITM2, COPZ2, PIEZO2, GABRR3, FBXL3, MIURF, NIPAL2, MICAL2, GPR176, SYNJ2, ABCC4, SCN8A, CALN1, ORC3, CEP78, SAPCD1, PDCD4, ITGB1, TGFB1I1, SYT14,
ANK1, ZNF829, EIF4EBP2, LSM11, EXO1, TWIST2, GPRASP2, ALX4, PGR, RFWD3, RBPMS2, MYPN, RANGAP1, PTEN, HLA-C, SOWAHC, APLF, FBXO4, MGMT, SLC43A3, UPF3A, ACAD9, TBL3, SYNE3, TXNL4A,
SH2D5, TSR2, PIGL, CTPS1, CHCHD5, UGCG, SELENOM, PLEKHG4, KLHL42, BRIP1, DNM1L, CLASP2, RDM1, AMPD3, XRN2, NRIP3, MSH6, CHRNG, HABP4, BOD1, NME4, SNRNP48, CENPK, PPARD, PRIMPOL,
PLEKHM3, ARHGAP27, C5, SERP2, NSD2, ACTR1A, WNK1, NDUFB11, POLE3, LIMS2, GLI2, MYBL2, MARCHF3, FANCD2, SLC10A4, KNSTRN, SERTAD4, DGKE, PNKP, NUP214, EDNRA, ILF3, HAUS8, NEDD1, GRAMD1B,
AARS1, PRKD3, PLAAT3, PRMT7, IGFBP3, LMF2, ITGBL1, RITA1, GSR, PTP4A2, ATAD2, POLA1, NCAPH2, SMARCB1, E2F8, PPP1R12A, ADSL, PTPMT1, DZIP1, GPRC5A, CCNF, SCO2, ZNF280B, RHNO1, RFLNB,
TLE4, SPARC, KRT17, PER3, CLDN1, NDUFS1, UBE3A, LMOD1, NOL7, HSD17B13, IER3, PLAC8, PPP1R3D, IRS2, IGF2BP3, IPO5, GLTP, ACAA2, NAV2, CYB5R5, SMAD9, CHMP1A, GAMT, PDLIM1, CNTRL,
SMC3, RBBP8, ZNF718, GJD3, NUP50, BLOC1S5, DDX17, TAGLN, RRP7A, CAMTA2, METAP1, MUSK, HLA-B, TUBB, NUP58, GDPD2, ST6GALNAC3, CHAF1B, PSMD1, VAMP1, EIF6, STK38, ECHDC2, SYTL4, BICC1,
SNRPD3, STXBP1, CAPZB, AHI1, HIRIP3, CCDC150, SETD6, FBLIM1, PHF19, CEP162, CHML, HECW2, JADE3, FAM149B1, FST, KIF15, GPX7, PARP8, CSNK2A2, VCL, TEC, CEP192, CTIF, TGFBR3L, H1-4,
FOXP2, GRM6, SERPINB1, SRPK1, FIMP1, TDRD3, EPG5, KCTD16, PSMC3IP, TRMT2A, EPB41L4B, BAIAP2L1, EXOSC2, SIGLEC15, ZNF367, CDKN2B, MEIOB, IL4R, RASL10B, KATNAL2, BCAR1, SPNS1, EMB, S100A3, CMSS1,
GCAT, M6PR, KIF16B, NHS, MCM3, RAD51, STAT1, ZEB2, CDC7, DOCK5, RTL5, SMIM10, FOXP3, CXCL12, HAUS1, EFS, MSL3B, LRRN4CL, MESP1, ADGRL4, GALNT1, H2AC20, TPR, LY6K, PBK,
DLC1, FAM110B, JPH2, MAD2L2, XPC, CDC25B, FN1, WNK3, KRABD4, SF3A3, KIFC1, H4C15, CDK1, TMEM47, ATP6V1E1, RTTN, ZNF541, CIB2, KLF9, ADRB1, MYRF, KIF20B, FAR2, HAGH, TRIP13,
LDHB, UHRF1, FAM204A, MRAS, SLC9D1, GEN1, FHL2, MCM10, PCDH7, NUDT11, PTGR1, GPX3, DIAPH2, EIF3F, LAMA4, RMI2, RAB33B, DKK3, ZNF396, SPRYD3, BAHCC1, TLN1, OGA, TXNDC16, EXOC6,
DENND2D, BEX4, SNRPB, TCEAL8, SMYD4, CHAMP1, UBAC1, GFER, DSG2, TRAPPC4, TMEM40, MSRB3, CYLD, PERP, NID2, IFT52, KANK2, CDH13, MCM8, UBTF, KLF12, PHIP, SUSD1, ZNF407, ICMT,
TGFBR3, FBLN7, ANOS1, METTL1, SHISAL1, SLC28A3, AMPH, SLC4A4, FZD2, TMEM178B, BRD7, MEA1, BCL2, AHR, VCAM1, C19orf38, KCNT2, SECTM1, NPAS4, RNASEH1, USP27X, CCNE2, KCND3, GPANK1, WDR76,
PLEKHA1, GNAQ, PET117, DISC1, UBE2A, ABI2, ATN1, NECAB1, NDUFA9, OXTR, ANKRD28, ZNF676, MYO19, GRB14, GAL3ST3, SNCA, CTRL, NUF2, PSTPIP2, ELP2, STIL, CYP1B1, TRAPPC2L, KNL1, SPTBN1,
MATCAP1, ARHGAP24, ARHGAP11B, IL26, POLR1B, PICK1, MYH14, IGFBP1, RANBP1, CHFR, E2F1, MED14, ATP2A1, ENAH, BEND6, COL1A1, MNS1, BUB1B, BMP7, MMP12, NGF, RCAN2, TMEM97, USP40, DEK,
MCMBP, SSRP1, SHISA2, ZMAT1, H1-5, GINS1, RGPD1, POLDIP3, RTL8B, NLRP10, CHCHD10, MYO1B, ZNF397, EPB41, PTPRQ, APLP2, EVC, CIP2A, GBA1, PARK7, PLIN2, DYNC2I2, H1-2, RBM15, SNRPN,
PWWP3A, GNG12, TUSC1, FKBP4, CARS2, SHCBP1, CCNYL1, PRC1, ARRB1, PKDREJ, RAB27B, CCT5, ABHD13, TMPO, MAMDC2, TCEAL1, PAWR, ZNF253, SLC35D4, ASDURF, DYSF, SMCO4, SPATA33, ANKRD30B, ANKLE1,
SYCE1L, IFFO1, TSPAN18, SAMD12, CPA4, IRAG1, TARS1, CAMK2G, CHD6, RANBP17, SMARCC2, FAM114A1, SPDL1, GALNT14, TMEM18, NCAPG2, PTGFR, INCENP, FAM53A

Gene set: GSE102505 1 V 3 TUNICAMYCIN HUMAN
Study: GSE102505
